Organism: Mus musculus (genes given as human orthologs)
Source: ChEA3 benchmark signatures
Content: genes that go down after a single transcription factor is knocked out, knocked down or overexpressed (GEO study)

Genes (115):
ARPC1B, TNFAIP3, ERO1A, RPL36AL, PHF5A, RPS19, KLF6, ZFP36L2, ARHGDIB, RPS5, RPL9, RPL7A, HNRNPA1, IER2, HEXIM1, RPS11, RPL19, SOCS3, S100A11, UBC, RPL26, SNHG6, RPL17, GPX1, RPSA,
CD48, RPS17, PABPC1, RPLP2, RPL4, RPL18, RPL23A, RPL27A, RPS29, NFKBIA, RPL23, RPS8, RPLP0, JUN, JUNB, THY1, ODC1, FAU, RPLP1, SRSF5, IFNG, VIM, MED18, CTSS, NDUFA13,
ZDHHC14, RPL32, CHMP4B, RPL37A, KLF4, GAS5, PRMT1, RPL10, FOS, LGALS1, NHERF1, CFL1, DUSP1, SAMHD1, NR4A1, UQCRB, RPS7, LCP1, RPS12, TUBA1C, EIF1, RPL13A, PPP4C, RPS15, TKT,
RPL18A, NT5C, PTMA, OAZ1, RPS2, TPT1, RPL5, CCNL1, MYL12B, LY6E, RPS26, RGS1, PNRC1, RPL28, METTL9, HSPA5, RPL8, SEC61B, RPL35, RPS14, PYHIN1, RPS28, NCF4, RPL38, UQCC5,
SERTAD1, DNAJB9, PPP1R15A, CD69, RPL21, COX5B, RPL41, ABRACL, ZFP36, DUSP2, SHISA5, RPL35A, CRIP1, RPL14, H3-3B

Experiment: ELF4 KO MOUSE GSE15324 CREEDSID GENE 2838 DOWN
